Set: CDK5RAP2
Species: Homo sapiens
Database: Harmonizome dataset CM4AI KOLF21J CRISPRi Gene Perturbation Atlas
Description: CDK5 regulatory subunit associated protein 2. This gene encodes a regulator of CDK5 (cyclin-dependent kinase 5) activity. The protein encoded by this gene is localized to the centrosome and Golgi complex, interacts with CDK5R1 and pericentrin (PCNT), plays a role in centriole engagement and microtubule nucleation, and has been linked to primary microcephaly and Alzheimer's disease. Alternative splicing results in multiple transcript variants. [provided by RefSeq, Jan 2013] (NCBI Entrez Gene Database, 55755)
Set type: gene perturbation
Association: gene-gene perturbation associations by differential expression of gene A following perturbation of gene B
Measurement: gene expression by RNA-seq

Increased expression (271):
CHRNB2, DACT3, NLRC3, NIPSNAP3B, HAGHL, TFEB, C1QTNF4, CDH12, IL1R1, TGFB1I1, CNGA4, ASIC1, AURKC, SCGB1A1, FBLN7, ADAMTS18, ZNF774, BGLAP, VPS37D, TTC36, SOX15, ADRB2, PTX3, TMPRSS11A, MLANA,
CYP3A5, CHST4, INSM1, PRPH2, CCDC170, CA1, MEIS2, BCS1L, GJB5, LOC122526780, PAX3, AIFM3, CHCT1, DSG3, INSYN1, CSTL1, ADTRP, SIK1, ADCK5, SLC46A2, CCDC163, RSPH6A, CYP2E1, CX3CL1, CCDC190,
MITF, TNFRSF11B, TOMM20L, ZNF816, KCNG2, MUSK, DRP2, SLCO1B1, KCNE1, TTLL2, MAGED4, PLK3, KIF2B, LGR6, LRRC61, OVCH1, ABCG4, BAAT, ADAMTSL4, GABRA2, GABRA1, ASPG, CIMIP3, GYPE, PECAM1,
TNS1-AS1, C2orf72, SLC9C2, TRPV5, LIN37, SACK1A, CEACAM8, FMO2, PIWIL1, IFNL3, C1QTNF2, DPP7, STMN2, ZIC4, PRRG2, BBS2, FAM43B, OPLAH, GTSF1, RBM44, TMPRSS5, TTR, IMPG2, GSG1L, PDF,
ZNF687, MLN, BEST2, SPDYE6, C3, FKBP6, NXPE1, COL19A1, SIX1, MATCAP2, PLAAT2, COL7A1, UPK3B, ELF5, MYBPHL, NR3C2, SLC6A1, LTC4S, WDCP, FPR1, C1orf87, C5orf58, PCDHB14, DDX60L, LRFN3,
PCDHA5, RAB44, ACOT1, YPEL4, IZUMO4, SLC5A1, PSORS1C2, NIM1K, OR56A3, KCNA6, DNAH10, LCT, ZNF541, FATE1, MAMDC4, CYSLTR1, LCN9, IL21R, TMEM204, KCNK9, CCL25, ABCA12, TBC1D28, MAPK10, RAB3IL1,
KMO, PRSS50, PRSS51, BOLL, ZMYND10, KRT17, EBF3, CCDC154, TCIRG1, ALDH3B1, TRIM54, PSG3, PFN4, LOXHD1, MOBP, ALDH3A1, ADAP1, TMEM253, EXD1, PCDHAC1, SKA3, ETV3L, SLC17A6, SLC38A3, PLAC1,
SERPINA5, SIDT1, KISS1, SIAH3, IGF1, KLK2, BEAN1, KCNV1, ABCB1, FGR, TG, TF, SLC36A2, GALE, IL32, PNLDC1, THEM6, CCDC166, LRRC38, SYTL5, DISP2, TICAM1, PTPN7, ADRA1B, NXF3,
VWC2L, RASGRF1, HIGD1B, TMEM184A, OXER1, DHRS7, AHSG, TNS2, PFKFB1, BLOC1S3, ARHGEF25, ABCA2, VLDLR, BCAS1, CD82, KIAA1755, ANPEP, NR4A3, SFN, DNAAF3, LCP2, ITIH2, TESK2, RAB11FIP4, CYB561A3,
TRIP6, TRMT61A, RPP14, ACAP2, NCAM2, CACNB1, GAA, AXIN2, EPC1, MORC3, HK2, ATPSCKMT, CA7, IQCB1, SYAP1, PRMT9, MEF2B, NTMT1, CLTC, RNF32, DGKK, C2orf76, OGDH, TSBP1, LAGE3,
CCDC110, XYLT1, COL4A1, UNK, ABHD11, PLPP2, JPH3, ARFGEF1, TANGO6, PCNX2, NBEA, DMXL1, DDB1, SHPRH, UQCRC1, AGAP6, KCTD13, HDAC4, GTPBP10, CCDC180, TMEM178A

Decreased expression (142):
NOL7, FXYD7, UBXN8, FOXL2, MYOZ3, TRMT10A, ZNF335, CASTOR1, PDLIM4, DENND10, PLEKHG6, FMNL1, SH3RF3, IRF9, PCDHB16, SMAD9, FYB2, ZCWPW1, GUCA1B, TMEM53, TRIM23, SUV39H1, PLXDC1, RASSF8, EIF1AD,
PTGER4, OXTR, SLC5A11, GPA33, MMP26, SRPRB, FAT4, RNF43, DCUN1D3, ZNF404, ZNF165, CMC4, FCGR2A, CDC42EP5, SLC22A2, HJV, KCTD18, ACSBG1, AGAP5, KIFC3, ZNF497, PLCD3, CALCOCO1, IGSF10, NOMO2,
SLC25A38, KLRB1, CNKSR1, C1orf167, HLA-DQB1, KLF9, SLC6A11, TLR5, CBX7, SNX33, DDIT4, GARIN2, MTMR11, SSTR2, NPAS1, LRRC51, POPDC1, PLEKHF1, EMID1, SLC16A5, RNF10, PLEKHA4, PPIE, NRDE2, GPHRA,
ZNF239, TAX1BP1, GRIK1, ALKBH6, PRRT3, SPSB1, HSD11B1L, MIPOL1, CUEDC1, ATL1, BAZ2B, GPKOW, MBD6, TINAGL1, TIGD5, DTX1, EBPL, SNRNP27, ZNF518B, ZSWIM8, PPP1R37, SLC25A36, RAP1B, SDC4, ADH5,
MRPS14, CIAO2B, RAB8A, TDP2, SRD5A3, TRA2A, MOCS3, CIBAR1, ZCRB1, PTTG1, PAN2, C1orf35, HDAC2, LETM1, COX7A2, ABITRAM, CEP55, ACBD5, FANCD2, EXOC6B, SAMHD1, NSL1, HS1BP3, MAN2A2, TFCP2L1,
PNMA2, RBP5, UAP1L1, RFX8, CFAP58, HYKK, SHANK1, MMS19, DCC, ATP1B3, IL27RA, FBXO46, TSEN54, TMEM39A, MIPEP, MEF2A, STXBP6
